PTRH1
Homo sapiens, CM4AI KOLF21J CRISPRi Gene Perturbation Atlas, Harmonizome

Up-regulated genes (241):
ADH1A, AK8, FREY1, GATA4, CARD18, SHOX2, TREH, FNDC11, KCNAB3, DDTL, RHAG, PADI4, CEMP1, SLC6A18, TAS1R3, ELF4, TNRC6C, C5orf34, CSMD3, PDCD10, MBD5, BCKDK, CTF1, CALHM1, PTPRD,
DNAI7, DNAJC28, MUCL3, ACVRL1, PRG2, DES, CRIPT, CLEC20A, DPRX, GPRC5A, WIPF1, ZBED6, CD79A, NUDT13, TEKT3, ZNF717, TLR7, POSTN, NANOS3, UGT2B4, ORC3, SLC2A7, LBHD1, UPK3B, NAPSA,
CD7, CXorf65, CUEDC2, AQP7, SMIM17, CLRN1, COPA, C19orf44, ZNF316, MINDY4B, TRPC7, NPB, RAB11FIP3, CCBE1, KRTAP5-2, INTS7, ZBED5, PROB1, TLDC2, TBC1D28, SLC17A8, GRK7, ZC3H11D, SQOR, S100A6,
TFAP2A, CEP85, CHRNA6, CCDC77, FOXC1, MRGPRX3, TRIML1, TRPV5, H1-6, VIT, KCTD19, ICAM4, MYO7B, CATSPERZ, SAMD13, SPTLC2, ERCC3, EFNA2, NR3C1, LEKR1, RDH8, TENT5A, CDHR5, RGS20, SLC7A5,
SPI1, NTS, ASB6, RBBP8NL, SRGN, TNFRSF6B, CPSF4, PIP, IL21R, ZNF266, NR1H4, TMEM47, ADGRF4, TCEAL3, ABCG5, LRRC38, SRPX2, ART4, RNF6, PDZD9, PAQR3, AZU1, TULP2, ELAVL4, LMX1B,
CFAP100, DDX59, TMPRSS11D, KL, OTOF, VWA3B, HIRIP3, LY6L, C2orf78, ACADVL, RHOV, ZNF789, ZNF436, TSPAN11, ZNF648, CBLIF, FAM43B, ANKRD55, SLC46A1, OLFML2A, SLC25A34, RSAD2, LAMTOR4, PRODH2, SCGB1A1,
VCX3B, ACP5, H2BK1, CFAP276, DDX6, TMEM71, OR9H1, MORC1, SHISA3, SLC22A14, GCKR, NKPD1, SLC39A5, POM121L2, ADGRG3, LY6H, LPIN1, CXCR4, CIST1, IZUMO4, LRRC55, CSTA, NPIPA8, KCNN4, TSPAN19,
ZG16B, FAIM2, POLR1E, SAMD12, PON3, RAB30, GJA9, OR14A2, SH2D2A, DDX4, UQCRQ, SHH, AMBP, APOC1, SSMEM1, LDLRAD3, NSG2, ITPKA, PLA2G5, CXCR6, YIPF7, TAB1, EPDR1, HTR1B, KMO,
MFAP4, PRR18, GCM1, HBB, EXPH5, ZNF852, PLK3, EMCN, OR1C1, MTHFD1, ABCA6, OAZ3, OR14A16, PDGFB, SIGLEC15, DNAI2, SPOCK3, MAP2K1, MRPS25, GALR3, ERCC6L2, HECW2, NR4A3, SLC34A1, FBXO8,
PRSS1, TMEM40, ERVV-2, LYPD6, MEP1B, SLC38A8, ERICH6, TBX10, RNASE11, GC, TEX52, ACOT1, BCL2L15, SPAG4, CALHM5, CLEC2L
